Organism: Mus musculus
Source: Enrichr library SysMyo Muscle Gene Sets
Set type: genes differentially expressed in disease samples or models against controls
Resource: http://sys-myo.rhcloud.com/

Up-regulated or higher (300):
Aamdc, Abcc9, Ablim1, Acaa2, Acadl, Acsl1, Acsl4, Actn2, Actn3, Acyp2, Adi1, Adss1, Agl, Agpat3, AI464131, Ak1, Alas1, Amot, Ankrd40, Ap4s1, Apbb1, Apobec2, Arl6ip5, Art1, Art5,
Asl, Atf6, Atp13a3, Atp1a2, Atp2a1, Atp2a2, Atp5mj, Atp5po, Atp6v1d, Atp6v1e1, Atp9a, Atraid, Bag1, Bcl6, Bex1, Blmh, C1qtnf3, Cacna1s, Cacna2d1, Cacng1, Capn3, Casq1, Casq2, Cav3, Cd164,
Cdh13, Cdkn1c, Cfl2, Chchd10, Chi3l1, Chpt1, Chrna1, Chrnd, Chrng, Ckb, Ckm, Ckmt2, Cmbl, Coq10a, Coq5, Coq9, Cox14, Cox6a2, Cox7a1, Cox8b, Cpeb2, Crat, Cryab, Csrp3, Cyb5r1,
Cyb5r3, Cyp1b1, Cyp51, Dbi, Dbt, Ddc, Des, Dlat, Dlgap4, Dnajb2, Dvl1, Ebp, Edem3, Emc2, Emp2, Enah, Eno3, Erbb3, Ezh1, F2, Fem1a, Fgf5, Fhod3, Flcn, Flii,
Folr1, Fyn, Fyttd1, Gamt, Gatd3a, Gatm, Gga2, Gnpat, Golga4, Gpc1, Gyg1, Gys1, H1f2, H2bc4, H3c15, Hagh, Herpud1, Hexa, Hibadh, Hmgcs1, Hrc, Hspa1a, Hspb2, Ibtk, Il6st,
Inpp5a, Inppl1, Isyna1, Itga7, Itm2a, Kat2b, Kctd9, Kif1b, Klf5, Kpna1, Lamb2, Lamc2, Ldb3, Dld, Lgmn, Limch1, Lmo7, LOC100861722, Loxl1, Lrrn1, Map1lc3a, Mast3, Mef2a, Mef2c, Mfn1,
Mid1ip1, Mllt11, Mrpl53, Msmo1, Mthfr, Mvd, Mvp, Mybph, Myf6, Myh3, Myh8, Myl2, Myl6b, Mylpf, Myog, Myom1, Myom2, Nab2, Ndrg2, Ndrg4, Ndufa13, Ndufa5, Ndufa6, Ndufa9, Ndufb9,
Ndufv3, Nfix, Nfu1, Nipsnap2, Nkiras1, Nnt, Nrbp2, Nsdhl, Ogn, Oxct1, Patj, Pde4dip, Pdha1, Pdhb, Pdlim3, Pfkm, Pgam2, Pgap4, Pgm2, Phka2, Pkia, Plpp1, Prnp, Psen2, Pstpip1,
Ptp4a2, Pygm, Qrsl1, Rab12, Raf1, Rb1, Rbm38, Reep1, Reep5, Rhoq, Ric8a, Rnf123, Rnpepl1, Rogdi, Rps6kb1, Rrad, Rragd, Rtn2, Ryr1, S100a13, S1pr1, Sap30, Scd1, Scd2, Sec14l1,
Sec61a2, Selenos, Sema3b, Sema3c, Serf2, Sesn1, Sgca, Sgcb, Sgcg, Sh3bgr, Sh3glb1, Shroom3, Slc12a2, Slc2a4, Slc38a2, Slc41a1, Slc60a1, Smpd1, Smtn, Smyd1, Sntb1, Sod2, Sorbs1, Sos2, Spart,
Spast, Spryd4, Srgap2, Srpk3, Ssx2ip, St3gal5, Stard10, Strn3, Stx4a, Sucla2, Sypl1, Tbx15, Tcap, Tead4, Tgfb3, Tgm2, Thop1, Tlr6, Tmbim1, Tmem123, Tmem37, Tmem38b, Tmem62, Tmem9b, Tnnc1,
Tnnc2, Tnni2, Tnnt2, Tnnt3, Tprg1l, Trafd1, Trav6-2, Trim13, Trp53inp2, Tspan13, Tspan3, Ttc7b, Twf2, Ubac1, Uso1, Usp2, Vps53, Wfs1, Wsb2, Wwtr1, Ybx3, Zap70, Zdhhc14, Zeb1, Zfp106

Set: MGS275 Murine prim myotube 24h diff v 0h diff GSE10424
Study: GSE10424
